Set: LJP007 HA1E 24H-PD-0325901-1.11
Species: Homo sapiens
Database: Enrichr library LINCS L1000 Chem Pert
Set type: genes differentially expressed after treatment with a drug or compound
Resource: https://clue.io/

Up-regulated or higher (78):
SFTPB, IRF7, LAMP3, CXCL10, HERC6, OAS1, FOLR1, MX1, TPD52L1, YME1L1, HLA-DQA1, PLSCR1, CXCL2, IFITM1, TAP1, HLA-DQB1, OAS3, DHRS7, BST2, CST3, IGL, SCGB1A1, TNFRSF10B, IRF9, SFTPA2,
IL32, MN1, SFTPC, CCL4, STAT1, CBLB, ALDH3A2, TMPRSS2, LAMA4, MEF2C, IFI27, GPC1, DPP4, SLC6A8, IFI6, HERC5, ST6GALNAC2, ADRB2, DDIT4, HSPB1, NEFL, BAMBI, IFI44L, IGSF3, EFNA1,
SFN, IFRD2, BMP7, HEY1, EIF5A, TMOD1, TPP1, SPRED2, RGS1, ICAM1, OAS2, TRIM2, ISG15, EGFL6, ICAM3, L1CAM, SLC1A1, TKT, TMSB15A, PON2, NQO2, BPHL, PRSS21, IGFBP3, MSRB2,
ALOX15B, COL3A1, IFIT1

Down-regulated or lower (48):
- FABP4 (fatty acid binding protein 4)
- GLRX (glutaredoxin)
- CXCL14 (C-X-C motif chemokine ligand 14)
- LY75 (lymphocyte antigen 75)
- CTSK (cathepsin K)
- PAEP (progestagen associated endometrial protein)
- G0S2 (G0/G1 switch 2)
- OLFM4 (olfactomedin 4)
- FJX1 (four-jointed box kinase 1)
- GALNT6 (polypeptide N-acetylgalactosaminyltransferase 6)
- TGFBR2 (transforming growth factor beta receptor 2)
- FOSL1 (FOS like 1, AP-1 transcription factor subunit)
- MBP (myelin basic protein)
- PKP2 (plakophilin 2)
- IGHM (immunoglobulin heavy constant mu)
- KCTD12 (potassium channel tetramerization domain containing 12)
- SORD (sorbitol dehydrogenase)
- RPIA (ribose 5-phosphate isomerase A)
- CLEC3B (C-type lectin domain family 3 member B)
- ARHGAP29 (Rho GTPase activating protein 29)
- PHLDA1 (pleckstrin homology like domain family A member 1)
- NAV3 (neuron navigator 3)
- DNAJB6 (DnaJ heat shock protein family (Hsp40) member B6)
- KIT (KIT proto-oncogene, receptor tyrosine kinase)
- CCNE2 (cyclin E2)
- SCGB2A2 (secretoglobin family 2A member 2)
- OAT (ornithine aminotransferase)
- ENG (endoglin)
- TSPAN4 (tetraspanin 4)
- NRIP1 (nuclear receptor interacting protein 1)
- VCAN (versican)
- PLAU (plasminogen activator, urokinase)
- GABRP (gamma-aminobutyric acid type A receptor subunit pi)
- RAC2 (Rac family small GTPase 2)
- CD24 (CD24 molecule)
- DKK1 (dickkopf Wnt signaling pathway inhibitor 1)
- F3 (coagulation factor III, tissue factor)
- FLRT2 (fibronectin leucine rich transmembrane protein 2)
- NT5E (5'-nucleotidase ecto)
- TIMP3 (TIMP metallopeptidase inhibitor 3)
- ISLR (immunoglobulin superfamily containing leucine rich repeat)
- DUSP3 (dual specificity phosphatase 3)
- COMP (cartilage oligomeric matrix protein)
- INSM1 (INSM transcriptional repressor 1)
- ELK3 (ETS transcription factor ELK3)
- CDCA4 (cell division cycle associated 4)
- SLC35F2 (solute carrier family 35 member F2)
- ITGB5 (integrin subunit beta 5)
